# Bone fracture C0016658 rat GSE594 sample 275

Organism: Rattus norvegicus
Source: Enrichr library Disease Perturbations from GEO
Set type: genes differentially expressed in disease samples or models against controls
Resource: http://www.ncbi.nlm.nih.gov/geo/

Up-regulated or higher (359):
Lgals1, Vim, Gpx7, Cd63, P4ha1, Phb2, Rpl14, LOC687048, Cavin3, Fabp5, Anxa5, Calr, Id3, Cdk4, Clta, Ercc1, Lum, Fos, Csrp1, Ahnak, Crispld2, Nucb1, Rbbp7, C1qbp, Spp1,
Mt2, Rps3, Morf4l2, Rpl35, Pdia4, Use1, Anxa6, P3h4, Sec11a, Gpx3, LOC100364212, Aprt, Actb, Ptp4a1, Tubb5, Rpl31, Hspb1, Pdap1, Mfge8, Nedd4, Lox, Prrx1, Rps15, Gnai3, Ywhaq,
Nme2, Plod2, Acta2, Rpl10, Metrnl, Sec61a1, Postn, Col1a1, Chrna1, Rpl27a, Rpl8, Tuba1c, Rps18, Tuba1a, Itgb1, Rpl10a, Rps27a, Tpst2, Pls3, Itm2b, C1qtnf6, Rps19, Copb2, Rhob, Rpn2,
Ddx3x, Ccl2, Crtap, Myl6, Ywhaz, Nme1, Cnn3, Ptn, Loxl1, Copz2, S100a4, Mydgf, Bgn, Rps16, Mmp2, Capg, Csrp2, Pdpn, Yif1a, Calm1, Zfp36l1, Myadm, Klf6, Dync1h1, Rpl6,
Tnc, Tomm20, Rps9, Aldh7a1, Plin2, Rps5, Elob, Prmt1, Mrfap1, Ggcx, Rpl36, Clu, P4hb, Calm2, Alpl, Rpl3, Cstb, Apoe, Rps26, Timp1, Ptov1, Eef2, Hdlbp, Cfl1, Fn1,
Oat, Ssr3, Vcan, Rpsa, Rpl37, Lrrc59, Col1a2, Pgam1, Rps25, Pfn1, Atp6v1f, Ppib, Snd1, Serpine1, Actg1, Mmp13, Rpl12, Psma2, HNRNPA3-PS1, Rpl41, Rps23, Calu, Rps12, Rps15a, Tmed2,
Tmbim6, Anapc5, Prdx1, Rps10, Rps24l7, Cnpy2, Mmp23, Rplp0, Tagln, Tpm2, RGD1562409, Pea15, Rabac1, Acan, Cltc, Srpx, Eif3b, RT1-Da, Rps4x, Ptgis, Pros1, Arf1, Rps7, Rpl12l2, Fau,
Prkar1a, Fth1, Ppia, Sec31a, Crip2, Tnn, Tomm6, Grn, Rps8, Col5a1, Serinc1, Prss35, Rpl22, Rps21, Emp1, Scd, Hmox1, Eif4e2, Rpl30, Rpl18a, Rpl9, Slc35b1, Twf1, Mgp, Ibsp,
Ap2s1, Atp6v0c, Plod3, Rpl11, Slc25a1, Ctsk, Rack1, Sdc2, Fgfr1, Rpl18, Rpl5, Actc1, Arf4, Rpl4, Capns1, Bsg, Cbfb, Rpl24, Col3a1, Serpinh1, Rpl27, Svbp, Litaf, Ctsl, Rnh1,
Cd9, Cd81, Ubc, Vmp1, Tpm4, Hspe1, Psmc1, Psmb4, Rpl26, Hsp90b1, Ptma, Tmed10, Psma3, Gdi2, Cct3, Tmem214, Hspa5, Rpl15, Rcn3, Rpn1, Ninj1, LOC100361259, Rps14, Rpl32l3, Rab11fip3,
Sec61b, Ctss, Gnb2, Copb1, Rpl17-ps1, Gpc1, Cd74, Rpl28, Ifitm3, Arf6, Eno1, Pgk1, Eef1g, Tmem47, Slc29a1, Pebp1, Lgals3, Lxn, Mt1a, Thy1, Myl12a, Klf4, Rps27l, Vcp, Plpp1,
Thbs4, Ssr4, Col12a1, Arpc1b, Fmod, Sparc, Myl6b, Grb10, Des, Psmc5, Rpl7a, Rpl29, S100a10, Capn2, Gabarap, Mif, Rps2, Gnai2, Ctsb, Ankrd1, Tars1, Hsp90ab1, Akr1a1, Ctsd, Pmepa1,
Mmp14, Rpl19, Pcolce, Rrbp1, Tspan3, Psmd11, Canx, Dad1, Rpl36al1, Tmsb10, Fstl1, Pkm, Rps17, Lmna, LOC100362049, Tsc22d1, Eif4g2, Uba52, Anxa2, Rpl8l1, Arl1, Pdlim3, C1r, Rpl23a-ps20, Rpl39,
Dynll1, Fkbp1a, Npm1, Eef1a1, Snrpel1, Rps6, Fkbp11, Papss2, Rpl13a, Ckb, Cgref1, Ftl1, Csrp3, Rpl23, Gstm2, Rps3a, Rpl17, Rps11, Dcn, Rrad, App, Errfi1, Col5a2, Pdia6, Hspa8,
Gnas, Dab2, Egr1, Slc25a5, Timp2, Pth1r, Rab13, Pdia3, Hmgcs1

Down-regulated or lower (240):
Acaa2, Acadm, Acta1, Actn2, Alad, Alas2, Aldoa, Alox15, Alox5ap, Aqp1, Arf5, Arl4a, Arrb2, Asph, Atp2a1, Atp2a3, Atp5f1c, Atp5mc1, Atp5pb, Atp5pd, Atp5po, B4galt6, Becn1, Bglap, Bin1,
Bnip3l, Btg1, C3, Ca3, Casq1, Cat, Ccnd3, Ccng1, Cd24, Cd37, Cd72, Ceacam4, Celf1, Cfd, Cited2, Ckm, Ckmt2, Cma1, Coro1a, Cox4i1, Cox5a, Cox5b, Cox6a2, Cox7a2, Cox7b,
Cox8b, Coxfa4, Creg1, Cryab, Cst3, Ctbp1, Ctdsp1, Ctse, Cyc1, Cycs, Dapk2, Defa5, Dnaja4, Dut, Eef1a2, Emb, Eno3, Epb41, Epor, Fabp3, Fabp6, Flot1, Flot2, Fn3k, Furin,
Fxyd1, Gabarapl2, Gata1, Gch1, Gda, Glul, Gng10, Got1, Gpx1, H19, H2az1, Hagh, HBA1, Hbb-b1, Hmbs, Hmga1, Hmgb2, Hp, Hspb6, Idh2, Igh-6, Itga2b, Lcn2, Ldb3,
Ldhb, Lgals9, Hbbl1, LOC100363434, LOC100363671, Lypd8l1, LOC257642, Hba-a3, RT1-T24-4, LOC366772, Ndufs6, LOC683399, Cox6b1, Stmp1, Lpl, Lta4h, Lyz2, Map4k1, Mcm6, Mcpt8l2, Mcpt8l3, Mdh1, Metap2, Mgst1, Mgst3,
Mpc1, mt-Atp6, mt-Co1, mt-Co2, mt-Co3, mt-Cytb, mt-Nd1, mt-Nd2, mt-Nd4, mt-Nd5, Mybpc1, Mybpc2, Myh1, Myh2, Myh4, Myh6, Myh7, Myl1, Myl11, Myl12b, Myl2, Myl3, Ncoa4, Ndrg2, Ndufb2,
Ndufb3, Ndufb4, Ndufb8, Ndufb9, Ndufc1, Ndufs7, Ndufv2, Neb, Ca2, Nrgn, Nup210, Olr1469, Pabpc4, Padi4, Pcna, Pf4, Pfkm, Pgam2, Pgm1, Pik3cd, Pkia, Pla2g2a, Plek, Ppif, Ppp1cb,
Ppp1cc, Ppp1r1a, Ppp2r5a, Prdx2, Prg2, Np4, Ptp4a2, Pttg1, Pvalb, Pygm, Rap1b, Ratnp-3b, Rgcc, Adissp, Hmgb2l2, RGD1564318, Cd36l1, Rhd, Rpl3l, Rps29, Rsad2, RT1-A2, RT1-CE12, RT1-CE16, RT1-A,
S100a8, S100a9, Septin5, Sh3kbp1, Slc25a11, Slc25a4, Slc25a51, Slc4a1, Smarcd2, Snrnp70, Sod1, Spn, Srgn, Srsf5, Stk10, Stk38, Stmn1, Taldo1, Tcap, Tcp11l2, Tecr, Tf, Tnk2, Tnnc2, Tnni1,
Tnni2, Tnnt3, Tpi1, Tpm1, Tspan8, Tuba1b, Tuba4a, Txn2, Ubb, Ucp2, Uqcr11, Uqcrfs1, Urod, Ybx3, Ywhah, Zfand6

Study: GSE594
